Organism: Homo sapiens
Source: Harmonizome dataset NIBR DRUG-seq U2OS MoA Box Gene Expression Profiles
Set type: drug perturbation
Association: gene-drug perturbation associations by differential expression of gene following drug perturbation
Measurement: gene expression by RNA-seq

Increased expression (4):
RPS11, TIMM8B, GNAS, NOC4L

Decreased expression (1):
- MFHAS1 (multifunctional ROCO family signaling regulator 1)

Set: AC-28-IT60_1uM
Dose=1uM, US10934285, Example 23, SHP2 allosteric inhibitor targeting PTPN11 (Novartis, 137251368)
Link: https://pubchem.ncbi.nlm.nih.gov/compound/137251368
